Gene list: TRPC4
Species: Homo sapiens
Database: Harmonizome dataset LINCS L1000 CMAP CRISPR Knockout Consensus Signatures
Description: transient receptor potential cation channel, subfamily C, member 4. This gene encodes a member of the canonical subfamily of transient receptor potential cation channels. The encoded protein forms a non-selective calcium-permeable cation channel that is activated by Gq-coupled receptors and tyrosine kinases, and plays a role in multiple processes including endothelial permeability, vasodilation, neurotransmitter release and cell proliferation. Single nucleotide polymorphisms in this gene may be associated with generalized epilepsy with photosensitivity. Alternatively spliced transcript variants encoding multiple isoforms have been observed for this gene. [provided by RefSeq, Aug 2011] (NCBI Entrez Gene Database, 7223)
Link: https://ncbi.nlm.nih.gov/gene/7223
Set type: gene perturbation
Association: gene-gene associations by differential expression of gene A following perturbation of gene B
Measurement: gene expression by L1000 assay

Increased expression (250):
SNAP25 RPS4Y1 IGFBP5 CAMK2N1 GJA1 SERPINF1 EIF1AY GLUL S100A7 HOPX RARRES1 RPS5 COL5A2 COL15A1 KDM5D SPARCL1 SELENOP ECI2 PSMD10 VSNL1 BEX1 ESD CHGB HSD11B1 WASHC4
DCN SKIC8 MMP1 CPVL BPHL CD14 RGS10 UGP2 MMP11 NDN SORD SLC1A3 TMEM230 PEG3 MEN1 NUSAP1 CEL SERPINA3 APOD NVL CHP1 THBS1 S100A9 RAB25 TUBB2A
CTSK F13A1 HS2ST1 SNCAIP SFRP4 INSM1 SNHG32 MRS2 ACTA2 FCGBP STEAP1 NRN1 INHBA ZNF277 RNASE6 LEFTY1 PAPSS1 PRKAR2B GREB1 CST1 ENPP1 CD83 VCAN PLTP CST6
GAS1 SHTN1 SAT1 MREG PCNA GUCY2C CETN2 NUDT11 STMN2 RGCC MRPL42 COMP NAMPT SPTSSA SSR3 APIP CLEC11A CCNA2 COG5 CLDN8 CYP26B1 PI3 SPARC NUP37 RHOT1
MAL COPS4 METAP2 LTA4H GALNT12 PLA2G2A HLA-DRA RPIA DEFB1 MYCN ZNF204P MAFB ITM2A POSTN RPL14 SDHD GDI2 PLPBP RAB23 MEIS1 SCP2 SATB2 HMGB3 MAPK13 SDHAF3
GASK1B IFITM1 PSIP1 PEX7 SYBU CCNB1IP1 CNOT8 ACTR6 PDGFRA RB1 SERPINB2 PRKACB SELENOT ISLR COPS2 USP9Y PTP4A1 GFPT2 RCHY1 DNAJC24 ACYP1 SYT1 ATP6V1A GNAQ ABHD10
NCK1 RCBTB2 MAOA LPAR6 S100A14 CD99 NFE2L2 CCNG1 ACAT1 DDHD2 HPGDS FAS HSD17B8 CSTA SDC2 EAPP TMEM168 MGAT4A PEX2 NUDT21 ARPC5 RMND1 MS4A12 ALDH3A2 SELENOF
PRDX4 CRYL1 ME2 OLFML3 COL10A1 NAP1L3 PTGER3 SCAMP1 SLC15A2 SPINK5 PPP2R3C IFT20 DHRS9 COMMD10 MYB CHKB LPAR1 NEBL DHDDS EAF2 PSD3 CPA3 MTERF3 MS4A4A ATP5F1C
HOXB6 EREG GSTO1 FRS2 SGPP1 OAT BNIP3L ARPC3 CRIP1 ERLIN2 EFEMP1 PGD HMGCR RBBP4 IVNS1ABP SNED1 HPF1 CCL14 WASHC3 ASH2L PPP1CC EIF4A3 AIF1 ACOX2 SLC26A2
RUBCNL ASPN APOO ADA VAMP7 CDCA4 GLO1 DET1 GPN3 CLEC2B ZNF552 MCM6 HLA-DMB SHROOM2 KCNJ8 CHEK1 DMXL2 LAMP5 RLIG1 ITGB3BP TBC1D31 LIMA1 RPL13 TMEM126B EDEM1

Decreased expression (249):
HSPA1A, SYNM, STC2, CYP4B1, SLC38A1, FOLR1, CX3CL1, GAREM1, NIBAN1, SERPINB5, ACTN4, TBX2, SLC7A5, KRT14, ABHD4, KRT17, MET, TGFBI, AZGP1, RELB, SLC2A1, LIMCH1, CARD10, LYPD1, CHMP4A,
UPP1, TNIK, SLC7A11, AKR1C1, OSBPL10, XIC, NES, SUPV3L1, ITGB4, HMGCS2, TIMP1, CDH2, MBL2, BRD4, SOX9, OXTR, TRIB3, AKR1C2, ITGA3, AMIGO2, NDE1, TLCD3A, STK10, NAV2, PLEKHA5,
GAB2, PCDH17, PLEKHB1, PTN, EPHA2, CSRP2, MARCHF8, IER5, PRDX2, ADIRF, SPINK1, SMC1A, TRIM29, AP3D1, MGLL, DACH1, LAMB3, PLPP2, SMAD7, TSC22D2, PHLDA1, SLIT2, KANK1, PSCA, MAEA,
DUSP7, PAK1, TUBA4A, MAGEF1, GNA11, MAP4K4, MGRN1, SLC6A8, TXLNA, KRT18, GPX2, MINK1, BST2, GSTA1, KLK11, BCL3, KLF5, FSCN1, RABEP2, SMARCC2, DYNLL1, RTN2, CD320, C4BPA, CTSL,
PRKCA, CLU, SMTN, ELAC2, FZD2, BAG3, PCP4, PRSS21, ANKRD11, SKIC2, PLEKHM1, SULT1C2, PDZD2, BCAP31, INPPL1, TNS3, TGFB1, S100A2, KRT7, BASP1, FCN3, MEF2C, PFKFB3, EFNB2, KEAP1,
ANXA3, S100A4, EIF3B, SLC2A6, ARHGEF2, ZNF512B, RRP12, SLC75A1, SEL1L3, HOXD1, MFAP3L, MPPED2, AKR1B10, MELK, PDXDC1, PEG10, LMNA, ABCC5, RUNX3, TM4SF1, CCDC92, EPHB3, BCAT2, PSMD2, PUF60,
ID1, MYO6, ENAH, FIS1, ADGRE5, P3H2, EHBP1L1, PIGG, AMDHD2, SPRY2, PPP1R3C, ATG101, PMM2, MYH9, PDE2A, NACC2, SOCS1, UCP2, DGKZ, WDTC1, ABLIM3, ZNF91, ZBTB18, IRAK1, HMGN3,
LGALS3, XPO6, PXDC1, EXT1, MXD4, TACC3, ACTN1, SCRIB, HMOX1, IL32, ODC1, MN1, SEC24C, LY6E, PLK2, GNAZ, WARS1, BAZ2A, GBP1, TBL1X, ESYT1, GTF3C1, CHST3, TP53BP2, GSTP1,
IRF9, NQO1, HMBOX1, CSRP1, RNF216, CRYAB, MYC, PTP4A3, PLXND1, AKAP8L, GSK3B, FXYD5, ALAS2, CDKN1A, TNFRSF21, VPS37B, BMP2, IGSF3, TGFA, ATG2A, IGFBP2, GOLGA8A, NKG7, SLC20A1, PLXNA1,
NPAS2, TIMP4, TNFRSF10B, PI4KB, NDRG1, CDC34, BAMBI, SCAMP4, ATP2B1, FBXW12, TRIM16, AKAP1, INPP5A, CLCN4, ZNF395, KRT8, PLK1, HES1, VEGFA, MYL4, DYNC1LI2, CSF3R, COL9A2, PNMA1
